Gene list: Rutin (trihydrate)_Hs 766T
Species: Homo sapiens
Database: Harmonizome dataset Tahoe Therapeutics Tahoe 100M Perturbation Atlas
Description: Rutin (trihydrate) perturbation in Hs 766T cell line (Tahoe Therapeutics)
Set type: drug perturbation
Association: gene-drug perturbation associations by differential expression of gene following drug perturbation
Measurement: gene expression by RNA-seq

Increased expression (100):
FLNB PLEC MYH9 MYOF CEMIP MTSS1 TRIO SMAD3 MEF2A KIAA1217 MACF1 MSN FOXO1 PALM2AKAP2 GRB10 FLNA BHLHE40 HSD17B2 KDM6A OGA SLC5A3 FNDC3B ACTN4 MAP4K4 AHNAK
NAMPT ANKRD33B PDLIM1 RICTOR PTK2 CTNND1 PRELID2 ESYT2 GPRC5A B4GALT5 NAV2 MYO10 DOCK5 NEK7 HIVEP3 SLC45A4 RIN2 BCL2L1 SBF2 ASPH CUL4B ANLN SEPTIN9 PDK3 CD44
NFAT5 SEMA4B NCOR2 MEGF6 LOXL2 KLF7 AFAP1 VCL PTPRJ ZNF292 DHRS3 MCL1 AOPEP YWHAZ ARGLU1 ST3GAL6 LAMC1 NCOA3 ABTB2 PLAT BCAR3 MARCHF6 ARRDC3 NRIP1 SOX13
EXT1 SH3PXD2A TNIP1 CAMK2D LIFR H1-0 SPAG9 ARHGAP21 KMT2E FOXP1 BLCAP TGM2 PTPN1 TNFRSF10D APLP2 ITGB1 ETS1 KDM3A RBM39 DIDO1 HERC3 MED13L SLC6A6 CAPRIN2 ANXA11

Decreased expression (100):
TIMP3, CD55, GAPDH, PTMA, MT2A, RPS6, TMSB10, B2M, HLA-B, RPS8, HERC4, TPT1, RPLP2, RPLP1, S100A10, RPS13, IGF2, RPS3, FTL, RPS21, PPDPF, HSP90B1, RPL37, ZMYND8, MARCKS,
RPS19, LDHA, INTS6, RPL35A, S100A11, IFITM3, EIF2S2, ALCAM, DPYD, PDLIM5, SH3BGRL3, S100A9, GNAS, RPL37A, HM13, RPL8, S100A6, RPL34, CAV1, RPS25, IFITM1, CSTB, EGR1, PSMA7, RPL12,
POTEF, ATP1B1, RACK1, VDAC1, WASF2, PFN1, SQLE, ACTG1, SCD, RPL7A, RPL9, S100A2, MTDH, MAP1LC3B, RPS24, CNRIP1, RPL11, ANXA1, RPS29, MT1X, RPS14, EIF1, RPS12, ENO2, THBD,
RPS27A, RPL26, ZCCHC7, ZFP36L1, RPL27A, ABI3BP, RPL31, RPL23, ID1, SRRM2, DKK1, MDK, IFI27, RPL28, TAX1BP1, MYADM, ADAMTS6, MORF4L2, FSCN1, RABGEF1, HSPA5, MT1E, KISS1, CAV2, CYB5R3
